# CPC006 VCAP 24H-hki-272-10.0

Organism: Homo sapiens
Source: Enrichr library LINCS L1000 Chem Pert
Set type: genes differentially expressed after treatment with a drug or compound
Resource: https://clue.io/

Up-regulated or higher (83):
AASS, ABHD2, ADCY3, ADH5, ADSL, AKR1C2, AKT1, ALDH1L1, ALOX5AP, APOBEC3G, APOE, ARHGAP28, ARHGAP35, ARHGEF10, BATF, BET1, BMP3, CA12, CACNA1I, CALCRL, CALM1, CAP1, CAPRIN1, CASQ1, CBFA2T2,
CBLL1, CCL25, CCNA2, CDHR1, CDKN2A, CDKN2D, CDKN3, CEP104, CEP68, CHRDL1, CLDN8, CLU, COCH, CXCL11, DICER1, DLGAP4, DNMT3L, DSG2, DST, DTNA, EHD1, EI24, ENSA, ERLIN1, ETV2,
FBXO9, FLJ42627, FNDC4, GAS7, GHR, GJB3, GNB5, GTF2E2, HCCS, HNRNPA3, IGHM, ITGA2, JUN, KAZN, LOXL1, MELK, MIA2, MVB12B, NAXD, NOTCH1, NTRK2, PPFIBP1, PRR14, PTK2B, PTPRF,
STX1A, SYK, SYNE2, TBC1D1, TP53, ULK2, XBP1, ZWINT

Down-regulated or lower (71):
SESN1 CPEB1 ANXA2P3 ERBB2 CABIN1 BAHD1 HLA-DRA CPNE6 ZMYM2 INTS3 DPP6 APBB2 ZZEF1 CHMP6 ABCC6 CD4 HMGCS1 BCAT1 ABCA2 SMNDC1 CACNG1 HS3ST1 DNAJC24 CLIC4 URI1
C6orf62 DTNA CAPN2 DYNC2LI1 YRDC NPAS2 GCAT LPGAT1 CCDC81 ARF1 ZSCAN12 FER1L4 OPLAH PLEKHH3 SPTAN1 CDKN1A ADGRB1 BHMT2 CEACAM5 DNAH3 H2BC5 NPM1 ATP6V0C GNPAT DHX29
ASGR2 UBE3B COASY CAPNS1 ANXA2 HMGCR MRPL19 CENPM PTK2 RNH1 GRM2 RXYLT1 CTTN CAPRIN2 PAK4 FOXO1 CPE COPB2 ICAM3 PRKACA ATXN1
